# GSE217552 3 V 0 FISETIN HUMAN (part 1 of 2)

Organism: Homo sapiens
Source: Enrichr library RummaGEO DrugPerturbations 2025
Set type: genes differentially expressed after treatment with a drug or compound
Resource: https://rummageo.com/

Up-regulated or higher (1437):
TMEM132B, EXTL3, TMOD2, SCCPDH, AGFG1, FOXP4, SH3PXD2B, ITGA3, GALNS, USF2, DTX2, BLVRA, SNX19, PPP1R18, CCNDBP1, GADD45B, TRIO, CAPN2, CCDC28A, LARGE1, MCOLN3, ATP8B1, STXBP5, ARPC1B, TMEM106C,
SH3RF1, ARHGEF5, HDAC5, ARID4B, FOXK1, PTPRM, STX3, BCL9L, STK35, SLC12A4, AKAP9, CTNNA1, GAREM1, B3GALT4, GCC2, ATP9A, BCAS3, C1R, HS3ST2, APBA1, DNAJB2, CERK, CEP170B, SEZ6L2, KIF3B,
RNF215, EFNA1, RETSAT, CREBRF, NPLOC4, RAPGEF2, RAB11FIP4, C3, ARL15, CEP97, SLC2A12, ANOS1, ZC3H7B, KATNIP, SLC24A3, ABHD4, ZNF213, ZNF217, KLHDC2, RAP1GAP2, ELF3, SPSB2, IFT70A, GPR27, CLPTM1,
H2BC5, SLC7A8, AFF1, ARHGEF11, PHF10, PNPLA2, MVP, SH3PXD2A, LEPROT, MXD4, WBP1, TLE5, NFIB, AKT1, TJP2, DAG1, GINM1, PINK1, CD109, FNBP1L, ZNHIT3, C6orf62, ZMYND11, DOK7, HSPG2,
HADHB, WNT7B, RFLNA, SNTB2, POMGNT1, KIFC3, PHLDB2, IMPA2, OGA, MECP2, THEM6, SLC9A1, DOCK9, LAMP2, SLC1A1, COMMD3, FAT4, CXADR, HES2, KRT8, TLNRD1, GPX4, PRRC2B, PELI3, PIGS,
CXCL1, RNF44, CD81, FHL2, PCBP2, TPRG1L, CELSR1, CDKN2D, TANGO2, TMEM51, OR51B5, TNFAIP8, VMP1, GDE1, ORAI3, MAT2B, NIPAL3, FBXL17, SAMD4A, SLC27A1, MRC2, UBTD2, PIP5K1C, HOMER3, SLC22A23,
PAXBP1, TRNP1, CMC4, WNT7A, AGO4, RETREG1, CRIM1, TMEM8B, BRD3, PTGFRN, NDOR1, ADAR, IGF1R, RNF130, CES4A, ZNF528, MIB1, AIPL1, DACT1, CCDC80, TMEM139, SLC6A4, SLC25A26, BSDC1, IFNAR1,
P4HTM, RHOBTB2, SEC14L2, DHRS7, IRX2, UBALD2, PPP2R3B, TMX4, LOC102724428, STX5, MEGF6, CHMP5, VAT1, PCYOX1, DNMT3A, CHD6, NF1, ZCCHC2, OTUD1, MMP2, CTDSP1, MGAT4B, MEGF8, SOS1, MYO6,
MARVELD1, ATOSA, ATP6AP1, HDAC7, STON1, DGCR2, NEURL3, MAP1LC3A, TESK1, MIDN, NT5DC1, PPM1A, CFAP70, LAMP1, GRN, MAPK9, HHAT, CCDC127, KDM3A, DOP1B, ZNF345, HOXC13, QSOX1, SFRP1, KCNH8,
PCMTD1, SDCBP, BAZ2B, SLC12A7, CHST15, FGFR2, ACOXL, QARS1, ZNF367, S100A10, CROT, RNPEPL1, JAK1, CRNKL1, OSBPL1A, NUB1, ZNF704, PPM1D, NAB2, JMY, KLC1, ZNF594, SLC45A4, EIF4E3, IQSEC1,
PLBD2, ST6GALNAC2, ABHD12, PURA, MFSD11, ITGB5, GSR, HERC1, BRMS1L, ABHD15, TEPSIN, MIMS2, USP33, MXRA5, GPRC5A, KDSR, ELF4, UNC93B1, PRDM2, TNRC6A, RAB32, IL17RC, NR1D2, MAN2B2, ADCY4,
ZCRB1, CPT1A, PRMT2, SIRT3, RAB40C, RPS27L, MMD, SACK1E, CD99L2, EDIL3, CCNY, SPSB3, RHOBTB3, SPNS1, GNA12, CTSA, NOA1, F8A2, SEMA4F, TECPR2, CTNNB1, NAGK, GOLGB1, TTC7A, REPS2,
GIGYF1, SLC66A2, CTSF, NR2C2, SFTPA2, DKK3, NREP, PTGR3, EFHC1, FBXO21, RGS10, PTOV1, GAD1, ACVR2B, HOMER2, ROCK1, APBB2, LCE3E, ATP13A2, LGR4, ATP1B1, SPPL2B, CPNE2, DGCR6L, SLCO3A1,
SLC7A2, NEDD4L, TGFB1, SFXN3, MYO1D, ZRANB1, SMTNL1, OPTN, NATD1, MAST2, PPP1R15A, ZMIZ2, HEBP2, MUC20, GAS6, RAB7B, ADCY9, ZNF33B, ALAD, CRYL1, GCSAM, PHYH, GRB7, TEAD1, UBALD1,
SUN2, CITED2, TAOK2, TSC2, KHNYN, DSTYK, CYB561A3, KLHL42, RAVER2, ARID3C, CCDC24, TCEA2, UBE2R2, FGD4, OSBPL5, MAPK11, STK10, MT1E, ZNF160, PHLDA3, ZNF469, CDC42BPG, SGCB, FAM171B, ORAI2,
SMOX, CD99, RRBP1, AP2B1, METAP2, R3HCC1, TLE3, CMIP, DDR1, ZC3H12A, PLXNA3, H2AC4, ITPKC, DDX17, HTRA1, CD2AP, ITIH4, ELL, IL6R, TNFRSF12A, SIK3, SAA2, ARHGAP21, KLF11, BCAM,
CDC42EP3, MICOS10-NBL1, SERTAD2, ZCCHC14, DTX4, PLCD3, GPR137B, TNS3, CTDSP2, ATRN, YPEL1, MRPL41, CLDND1, SAP30L, ENGASE, ATG2A, CFB, MSANTD3-TMEFF1, NDFIP1, TEAD3, NACC2, PARP4, TEKTIP1, CDR2L, PDLIM1,
LIPK, GSDMB, CAPNS1, WDR48, TCP11L1, CALHM5, SLC25A6, TIGD2, WDR6, NEO1, TRIP10, SORT1, PTK2B, MYADM, BTBD9, ABCG2, CYTH2, DEUP1, MIEF2, KMT2A, MIEN1, WWC3, MARCKS, SPATA6, ACBD4,
FBXO2, BRPF3, UBE2O, BMPR2, VAMP2, FRYL, PIEZO1, MAN2B1, ARSA, RNF40, FOXO3, EEF2K, MAPK15, WIPI2, CDK19, PLIN2, JPT2, MMP15, MLLT6, EXD3, WNT9A, ZNF84, F2R, CRBN, NPC2,
PPP3CA, LCN2, TSC22D1, ERV3-1, ANKRD62, TBC1D16, SLC48A1, INAVA, GNG10, IFT140, CTSD, HLA-A, ARID5A, PLD2, PML, MARCKSL1, RPL15, TMEM179B, REST, MAPK4, ANG, LRP5, FAM234A, ABTB1, FOXQ1,
PAQR4, MATN2, GPR108, ETHE1, SLC25A11, NUMA1, RAB36, ALDH1A3, MED29, ZER1, S100A3, STAT3, SLC41A2, TMEM50A, HLA-E, LDAF1, RNF115, REEP4, TUFT1, H1-10, ABCG1, NPC1, PBXIP1, XPR1, SRGAP2,
CX3CL1, SESTD1, TP53INP2, TTC14, DCAF11, IGBP1, LRRN1, AKAP13, TAF9B, TAGLN2, ULK1, KTN1, MYH9, HIP1R, PHF12, COL5A1, CYBC1, SMAD3, EXT2, PDPR, PHLDB1, ZNF581, CARHSP1, OLR1, DBN1,
SERTAD1, SP8, IFT22, SNTA1, IL18, YLPM1, KLHL24, SNX9, VAV2, RHBDD2, KANSL1, MMP24OS, LRIG1, ALDH3A2, LZTFL1, ZBTB44, LSR, MTFR1L, RALGAPA2, GPC1, CACNA1D, TMEM132A, CCPG1, IFRD1, TESK2,
MARK4, PPP1R37, DLG5, IL11, AP4M1, OAZ2, POMT2, PTPN21, KIAA0232, RRAS, TRIM8, MAFK, PPP1R12C, RUNX2, SDC4, METRN, LIFR, SNAPIN, NUTM2D, SRCAP, B4GALT1, ACADVL, EIF3F, NECTIN2, TRIM25,
POLR2A, ABCG5, ANXA8L1, FZD8, SCRIB, ZNF646, MYO9B, H6PD, ZNF517, ASAH1, SLC25A4, PLEKHF1, TNK1, RESF1, MANEAL, GRM2, POLK, NOTCH2, ZNF664, KIAA2013, BTBD8, COQ8A, INHBA, CD24, VSIG10,
PACS2, CORIN, BBC3, HLA-DQB2, PLCXD2, RAPGEF1, F8A3, RAB11FIP3, TKFC, PATZ1, CNOT12, TRAF3, CXCL8, GAA, TTYH3, PLPP6, LRRIQ1, ARHGAP35, NCOR2, HBP1, COLEC11, NPTXR, GDPD5, ALPK3, TUT4,
ABTB2, IER3, ATP6V0E2, LEMD2, SLC9D1, TGIF1, PKN2, SH3BP5L, PNPLA6, KAT2B, BRD2, GALNT2, SFMBT1, H2BC13, CXCL16, ARHGAP39, SMARCA2, XPC, ZNF491, CAVIN1, FOSL2, FAM229A, TMEM263, EXT1, TMEM127,
RNF213, ABCA1, MEX3D, NCAPD2, USP22, GANAB, PTGER1, BTBD2, EIF1, TINCR, LRRC73, PAWR, KDM4B, IGF2R, TPRA1, FNBP1, CREG2, SPTAN1, WDR54, MFHAS1, PMEL, DENND3, FAM13B, ABCC3, RSRP1,
TINAGL1, AMFR, GABARAPL2, PPFIBP1, ZNF319, SLC22A5, SLC35E2B, ARMH4, RIPK4, VOPP1, FBXL20, NUDT14, SUCO, CTSB, ERBB2, USP9X, HIPK3, BIRC3, SMAD7, SLC38A1, TNK2, WLS, RNF43, PARD3, RNF114,
PHTF1, TMEM131, HSPA12A, HOXC10, DLX2, PPM1L, DIXDC1, SOX4, PEA15, EMC10, DUSP8, HIP1, RTL8C, PLD3, SELENON, VPS39, CMTM4, TSPAN6, ASAP3, NRBP2, KLF13, ST13, PATJ, PCDHGB5, DDX5,
SDK2, AMOTL2, MMP24, PXDN, BICDL1, DLL1, SPIRE2, PFKL, BEND7, CYP2U1, C6orf141, MCRIP1, CDPF1, CBX7, DMTF1, ZBED1, BMAL2, COBL, IQCE, TMC6, MACO1, ACD, RBM15B, SPAG9, ZNF761,
RNF103, CTSZ, PPP1R26, IRX4, SGK1, RIPK1, SPG7, RNF19B, SYT15B, CERS6, PLEKHG3, TAX1BP1, RAP1A, CELSR2, EVC, RNF152, HSPA1A, TIA1, STX7, EML1, CLIP2, KCNC4, HS6ST1, STAT2, ARHGEF17,
UBN1, NPNT, RELB, F11R, ZFTRAF1, EHD1, PNKD, STAU2, TUBB3, BBS12, CFLAR, LPCAT2, BASP1, ODAPH, NFKBIA, GRAMD1A, ANKH, OPN3, CORO6, CDKN1B, GNB5, LRP10, TNXB, CSRP1, WTIP,
DGKQ, PPM1J, MAN1A1, KIAA0040, GADD45A, SPINT2, GATAD1, TSHZ2, GABARAP, CHMP1B, FSTL3, CPA4, PPP1CA, FRAS1, BCAR1, FAM227A, CHPF, WBP1L, EPHX1, ZNF3, CEMIP2, TXNDC2, RNASET2, MROH1, PARP1,
TGFBR1, KLF10, JUN, CLCN7, TSC22D2, EFNA4, C1QTNF1, H4C15, KDM3B, MARVELD3, SCARB2, MELTF, B2M, TRAPPC6A, HEG1, CCNL1, SH3GLB2, FZD1, MBTPS1, SMIM14, TIMP2, CBX6, LRP3, JOSD1, NBPF12,
ATF3, RERE, RNF11, TOM1, ZNF514, NCS1, KLHL26, LGI4, SOD2, ABCD1, MYO10, SYNPO, SLC4A2, CNNM2, HAGH, ZNF703, MKRN1, SPECC1, LRRC71, SQSTM1, SS18, TBX3, ZNF428, TRIM56, DAPP1,
ANXA5, WDTC1, TNKS, PHIP, CCDC93, NKPD1, AGAP3, ZNF827, FGFR1, GLIS2, TLL2, ZNF260, PFKFB3, WNT10A, CLSTN1, ZNRF1, ARVCF, FYCO1, P4HA2, EFNB2, DLGAP4, S100A7A, TRAF4, TERF1, ABL1,
IDUA, MRTFA, ANTXR1, SNF8, NFE2L1, DLC1, CAPN14, PNRC1, TSPAN17, AK3, GPR137, KIAA1549, TLN1, WIPI1, MTURN, RNF38, NBR1, CHTF8, ZBTB22, PARD3B, KDM6B, SMPD1, PGAP6, SH3BP4, ARHGAP17,
DGKD, COL4A2, CLPTM1L, CDH22, SLC4A5, HLA-B, HNRNPR, VWA3A, KMT2E, PRRT2, MLLT3, CCNI, PHF3, TMEM129, DENND11, RAB4A, INSR, UNC13B, CTDP1, CRTAC1, DHX40, MTCL2, HLA-C, PRSS22, HID1,
TTLL3, SLTM, UBE2H, PSEN2, PTPRF, EHF, PHC1, KRCC1, DAND5, ZNRF2, MMP14, RDX, CPNE4, WNT5B, DKK1, SNX10, CD59, ADD1, SERINC1, NIPAL2, GTPBP1, IRS2, DVL3, RSPH3, MARCHF2,
GDNF, MYOF, IDS, USP19, SDF4, KLHL21, ZNF740, NEDD9, LTB, TCAF1, SLC25A20, SAV1, SCAP, ZFP3, CACFD1, FAM20C, MC1R, CYLD, UBL3, ATG13, SERINC3, CSNK1E, MRNIP, FKRP, SIK2,
TRAPPC9, ARMCX3, SNX33, ARRDC4, SRGAP2C, EVA1B, ZFAND5, ZNF322, TBC1D5, SMURF1, CENPB, ID3, CAPN1, RWDD2A, ADGRA3, COL4A1, ADAMTS14, SETBP1, ATG14, ANKLE2, MOV10, CRIPT, TNRC6B, ZNF358, KREMEN1,
CEP104, FBXL3, SLITRK6, ABI1, S100A7, RNF39, BBS1, TNFAIP1, PLEKHM2, LRRK1, FHIP2B, KLHL12, CDH2, OGFR, CDAN1, FNDC3B, ESPN, IQCJ-SCHIP1, BAZ2A, TP53INP1, FAM8A1, ENPP4, KANK2, PCSK1N, TTC21A,
LARP6, PLEKHG6, LRPAP1, EVL, INPP5K, MORN2, UNC45A, MYH14, DYRK2, SCD5, TSPAN14, LASP1, NEDD4, GSE1, SHTN1, FKBP9, ATOSB, HECTD4, CCDC9B, TMCC1, PDPK1, HSPA1B, PTK7, TAF4, IL13RA1,
GPRC5C, NOMO1, ITGB8, KIFC2, OS9, TRIM44, CREBL2, SNPH, ANO6, PMEPA1, TMTC4, VEZF1, SNN, SKI, C3orf52, SAMD12, ST6GAL1, CLU, FBXO32, SLC49A4, MICALL2, SLC38A10, MLXIP, GSN, TAPBP,
SURF1, SERPINE1, TXNRD1, ANKRD12, FGFRL1, PYGO2, TNFSF10, CYTH1, PIK3R3, DIPK1A, DUSP3, ATXN1, COL18A1, ZNF615, FTH1, CUEDC1, AKAP12, PLD5, POGZ, FBLN2, DEDD2, C2orf68, SPOCK1, ILRUN, SH3YL1,
RAPGEF5, PABPC1, TTC9, MYCL, ZNF667, DSG2, ARSD, SATB1, GGA2, SGMS1, DYNLL2, MARF1, FOXN3, RDH10, DNAJB4, ATP2B4, GOLM2, PPP1R16A, ACOX1, SOCS4, ISYNA1, CDIPT, VANGL1, KIF3C, IFNAR2,
FARP1, ORMDL3, GPRIN2, GM2A, CHORDC1, LAMA5, TP53BP2, PRG2, LRRC56, TNFRSF10B, SLC30A4, OSER1, NT5C2, FOXO4, KCTD2, MAFF, ICMT, STARD5, PDZK1IP1, SLC2A4RG, ALDH5A1, KLC3, ARHGEF40, FUCA1, FCSK,
MDGA1, TNF, DNAL4, BACH2, CYB5R3, RALGPS1, ZNF687, RAB43, SPEF2, MAP4K4, TRPV1, LPP, TGFBR2, MAPK8, GPR161, SFPQ, CUX1, MICAL3, MTMR3, ZC3H12C, PXDC1, CHMP7, MINPP1, APLP2, MPZL1,
H2AC6, ST14, FRMD6, CPLX2, CACNB3, ALCAM, ACTN4, FAABTP, B4GAT1, CALCOCO1, ATF6B, STARD13, NBPF11, ZKSCAN1, DUSP10, YIPF3, ZNF496, TFDP2, ENDOD1, AMOT, NHSL3, VPS13B, TNIP1, GLG1, MARCHF8,
DISP1, LSM14B, CNNM3, CADM4, ADAM9, PCGF5, SRSF5, UBE2Z, POLR1D, ARL3, HACD2, GOLGA8S, HMGN3, PHC2, NIPBL, ZBTB10, RHOC, S1PR3, KLHL22, DELE1, MGAT4A, LAMC1, PLXNB2, ZSCAN2, FSTL1,
CEP41, MAP3K3, GALNT12, PRKD2, H1-2, WWC1, EZH1, FBN1, TJP1, NPDC1, CREG1, CD151, BEAN1, DAPK3, HR, RETREG2, LRRC14, SPSB1, CCNG2, ARHGEF12, AHNAK, ZDHHC3, SLC6A6, UBN2, EID1,
HP1BP3, CSNK1D, H3-3B, TRMT1L, PBX3, INPP5E, HMG20B, GJD3, DAB2IP, BNIP3L, CIZ1, EIF4EBP2, APP, AGRN, PRKCSH, TGFBI, HGSNAT, SIPA1L1, MAP3K11, PPP1R9B, UPF1, RXRB, PTGER2, CTTNBP2NL, PRSS8,
SLC39A14, MRTFB, CCDC146, GNG12, ZSWIM6, CORO1B, MPHOSPH8, SARAF, LTBP3, ANKRD10, PGRMC2, MEX3B, RFLNB, PTTG1IP, ZNF445, MED13L, MAN1A2, GABARAPL1, CYP2S1, RPS6KA6, TMEM250, SEMA3C, AFAP1, TP53I13, BICD1,
MYO1E, TMEM63B, UST, PIGQ, CHST12, KIF1A, RAB26, WDFY3, NOX5, TGOLN2, MAP3K10, SOCS3, KCND3, CPT2, SVIL, IRF1, GRHL2, SPINT1, TAPBPL, NISCH, HSF4, WDR91, TMEM184B, EEF2, CYFIP2,
XYLT1, NFKB2, ACSL3, ARID1B, FAM111A, VGLL3, PTPN14, LOXL1, NTN1, NFIX, TPM1, PKNOX1, H2BC4, BMP1, NR3C1, RB1CC1, DMPK, SEL1L3, KCMF1, ZFHX3, CAMK2G, GNAI2, LFNG, RNPEP, APMAP,
GLIPR2, TUBA1A, ZKSCAN8, DYRK1B, TMEM94, SKIL, RBM15, SH3RF2, BPTF, SMARCC2, EP300, ZMYND15, OSMR, TMEM59, SLC46A3, CACNG4, AMMECR1L, FAM89B, NUCB1, SLC16A2, SDC3, KCTD11, TBC1D9, MANBA, EHD2,
ZFYVE1, SLC31A2, BBLN, CCL20, MXRA7, MFSD6, NFKBIZ, INPP4A, SAA2-SAA4, HINT3, RCBTB1, ACVR1B

Down-regulated or lower (1736):
AAAS, AACS, AARS1, ABCA12, ABCC2, ABCE1, ABLIM1, ACACA, ACAD9, ACADM, ACBD3, ACLY, ACOD1, ACOT7, ACSL1, ACTR2, ACTR3, ACTR3B, ACTR3C, ACY1, ADAM15, ADAM8, ADAMTS1, ADAMTS6, ADAMTSL4,
ADAP2, ADARB1, ADAT2, ADCY8, ADGRE2, ADGRE5, ADGRF1, ADGRL1, ADH5, ADH7, ADM2, ADORA2B, ADRA1A, ADRB2, ADSS2, AFAP1L1, AGPAT5, AHCTF1, AHCY, AHSA1, AIF1L, AIG1, AIMP1, AIMP2, AK2,
AK4, AKAP6, AKAP8, AKIRIN2, AKR1B10, AKR1C2, AKR1C3, ALAS2, ALDH16A1, ALDH1A1, ALDH1B1, ALDH1L2, ALDH2, ALDH9A1, ALDOC, ALG13, ALG3, ALG8, ALKBH6, ALOX15B, ALOXE3, ALS2CL, AMACR, AMMECR1, AMPD3,
ANAPC1, ANAPC5, ANAPC7, ANK2, ANKRD31, ANLN, ANO1, ANO9, ANP32B, ANXA1, ANXA2, ANXA3, ANXA6, ANXA7, AOX1, AP1S3, AP5M1, APEH, APRT, AQP3, ARCN1, AREG, ARF1, ARF3, ARHGAP1,
ARHGAP11A, ARHGAP18, ARHGAP19, ARHGAP25, ARHGAP26, ARHGAP8, ARHGDIB, ARHGEF1, ARHGEF19, ARHGEF2, ARHGEF9, ARL14EP, ARL5A, ARL6IP1, ARMC6, ARPC2, ARPC3, ARPC5L, ARTN, ASCC3, ASIC1, ASL, ASMTL, ASNS, ASPH,
ASPM, ASPN, ASS1, ASXL3, ATAD3A, ATAD3B, ATF4, ATIC, ATP10D, ATP1B3, ATP5F1A, ATP5F1B, ATP5F1D, ATP5MC1, ATP5MK, ATP5PB, ATP5PO, ATP8B2, ATXN2L, AURKA, AURKB, B4GALT4, BBOX1, BCAT1, BCLAF1

Study: GSE217552
